Set: CPC006 AGS 6H-azd8055-10.0
Species: Homo sapiens
Database: Enrichr library LINCS L1000 Chem Pert
Set type: genes differentially expressed after treatment with a drug or compound
Resource: https://clue.io/

Up-regulated or higher (95):
JMJD7, ABCE1, B9D2, MRPL24, PNLIPRP2, L1CAM, CLCNKB, RTN3, ATP2C1, TLR5, ALDH1L1, ODAD2, CD36, NPHP1, TBC1D1, HIC2, SPR, RELB, ADGRG1, GRIN1, ABCC8, CALY, CIZ1, DTX2, RARB,
MGRN1, ABHD6, ARID4B, DBI, ACTL7A, ABCF2, PKP3, INTS9, ABI2, KDM4A, PPP2R5D, CLN5, PMPCA, KCNMA1, NPHP4, HNRNPA3, CAPN10, IL16, COPS8, ZNF83, TBC1D31, DUSP7, ST3GAL6, IGF1R, EIF3A,
PRDX2, CA14, ITGB3, KDR, KCNN4, PRR14, ACOX1, NPAS1, ADCY9, CFH, NRG1, CBLL1, GRK6, NMT1, CD40, ZNF862, PSMD10, MAPRE3, AP1S1, CLEC4A, DPT, UGCG, DKFZP434A062, ATF2, GABBR2,
HK1, CEBPB, GK2, CADM4, BET1, EI24, GNL3L, ATP6V0E1, NR2F6, ADRA1A, APOA1, ZNF821, GUF1, PPFIBP2, EPB41L2, APMAP, CRB1, BNC2, EYA2, AK2

Down-regulated or lower (79):
- URI1 (URI1 prefoldin like chaperone)
- CROCC (ciliary rootlet coiled-coil, rootletin)
- ATP6V1D (ATPase H+ transporting V1 subunit D)
- GNAI2 (G protein subunit alpha i2)
- FKBP4 (FKBP prolyl isomerase 4)
- EED (embryonic ectoderm development)
- DHRS11 (dehydrogenase/reductase 11)
- CADM4 (cell adhesion molecule 4)
- CNTRL (centriolin)
- CCPG1 (cell cycle progression 1)
- NTRK2 (neurotrophic receptor tyrosine kinase 2)
- GGTLC2 (gamma-glutamyltransferase light chain 2)
- NUDT21 (nudix hydrolase 21)
- CNIH1 (cornichon family member 1)
- CRYZL1 (crystallin zeta like 1)
- TIMM17B (translocase of inner mitochondrial membrane 17B)
- ADRB1 (adrenoceptor beta 1)
- JUN (Jun proto-oncogene, AP-1 transcription factor subunit)
- ARSJ (arylsulfatase family member J)
- CDC45 (cell division cycle 45)
- RGS5 (regulator of G protein signaling 5)
- NFATC4 (nuclear factor of activated T cells 4)
- CHI3L2 (chitinase 3 like 2)
- ATG2B (autophagy related 2B)
- JADE2 (jade family PHD finger 2)
- NCK2 (NCK adaptor protein 2)
- ARF1 (ARF GTPase 1)
- CR2 (complement C3d receptor 2)
- GFI1B (growth factor independent 1B transcriptional repressor)
- CCDC85C (coiled-coil domain containing 85C)
- ACAA1 (acetyl-CoA acyltransferase 1)
- RPL18 (ribosomal protein L18)
- E2F2 (E2F transcription factor 2)
- FAM13A (family with sequence similarity 13 member A)
- ATP2C2 (ATPase secretory pathway Ca2+ transporting 2)
- CAPNS1 (calpain small subunit 1)
- CALML4 (calmodulin like 4)
- ATP2B1 (ATPase plasma membrane Ca2+ transporting 1)
- CAPRIN1 (cell cycle associated protein 1)
- ACAT1 (acetyl-CoA acetyltransferase 1)
- BSPRY (B-box and SPRY domain containing)
- BCLAF1 (BCL2 associated transcription factor 1)
- G3BP1 (G3BP stress granule assembly factor 1)
- UBE3B (ubiquitin protein ligase E3B)
- NREP (neuronal regeneration related protein)
- HTRA1 (HtrA serine peptidase 1)
- DEPDC5 (DEP domain containing 5, GATOR1 subcomplex subunit)
- GABRQ (gamma-aminobutyric acid type A receptor subunit theta)
- ARHGAP15 (Rho GTPase activating protein 15)
- CD86 (CD86 molecule)
- LPGAT1 (lysophosphatidylglycerol acyltransferase 1)
- ELP5 (elongator acetyltransferase complex subunit 5)
- ESRRA (estrogen related receptor alpha)
- GNA15 (G protein subunit alpha 15)
- FBXO9 (F-box protein 9)
- COBLL1 (cordon-bleu WH2 repeat protein like 1)
- TNFRSF4 (TNF receptor superfamily member 4)
- DNAL4 (dynein axonemal light chain 4)
- CDK10 (cyclin dependent kinase 10)
- GFRA2 (GDNF family receptor alpha 2)
- DKC1 (dyskerin pseudouridine synthase 1)
- AVEN (apoptosis and caspase activation inhibitor)
- CHD7 (chromodomain helicase DNA binding protein 7)
- SH3BP5 (SH3 domain binding protein 5)
- BRD4 (bromodomain containing 4)
- AKR1B1 (aldo-keto reductase family 1 member B)
- H4C4 (H4 clustered histone 4)
- HCG4B (HLA complex group 4B)
- ATRN (attractin)
- EDA2R (ectodysplasin A2 receptor)
- PNLIPRP1 (pancreatic lipase related protein 1)
- ECEL1 (endothelin converting enzyme like 1)
- CEP83 (centrosomal protein 83)
- KAT6B (lysine acetyltransferase 6B)
- CABIN1 (calcineurin binding protein 1)
- AGFG2 (ArfGAP with FG repeats 2)
- TIMM9 (translocase of inner mitochondrial membrane 9)
- DNAJC1 (DnaJ heat shock protein family (Hsp40) member C1)
- DTNA (dystrobrevin alpha)
